A549 MESNA 1ΜM 24H
Homo sapiens, Enrichr library Sciplex Drug Perturbation Signatures 2025

Set type: genes differentially expressed after treatment with a drug or compound
Resource: https://jaspar.elixir.no/

Up-regulated or higher (499):
MCM10, GALNT14, BMPR1A, ANLN, HECW1, EIF5AL1, THOC2, DOCK1, CLIP1, SRBD1, TIMM50, KIF22, ANP32B, USP54, VIM, AVEN, MISP, POTEF, SCAF11, WDR27, HSCB, CHD8, CDKAL1, CSGALNACT1, ACACA,
U2SURP, EXOC6, NAA25, POM121C, NIN, MON2, GOLM2, AREG, OAZ1, UBR5, PLCXD3, HSPD1, PHF14, PTMS, TSPAN15, PEAK1, RPS6KC1, PHIP, ADGRA3, FOXJ3, ILF2, TPM3, RPLP2, NUFIP2, SYMPK,
OSMR, DST, KMT2A, ZC3H15, ANKRD13D, PIBF1, CLSTN1, DBF4B, PDZD8, XPR1, CKAP5, RPL37A, ODR4, NCAPD2, KNTC1, SLC35F3, KDELR1, DDOST, TNPO3, NUP93, PMS2, PRPSAP2, RPL10A, TANGO6, KIF18B,
GTF3C2, TOMM40, EIF3H, UNKL, TRRAP, BAZ1A, RPS6KA3, BRIP1, CEP152, CCNT1, CEP55, IARS1, ACLY, DENND5B, QTMAN, RNPEPL1, PRKDC, POLA1, HECTD1, ZCCHC8, CAVIN1, GSK3B, EMP2, FARS2, FRMD3,
GCN1, YIPF5, PKM, PRRC2B, AKR1B10, PCM1, AKR1B1, CSE1L, FYCO1, DIAPH3, NFATC2IP, DCBLD2, VRK1, MEGF9, TCERG1, TXN2, POLR2L, PSMD1, CSNK2A2, INVS, THRAP3, CHST11, EEPD1, RPL7, MRTFA,
FIGN, PRKAR2A, ACBD6, USP9X, MYO10, PHLDB2, ASPM, JARID2, SLC20A2, RNASE3, GANAB, ALDH1A1, CSNK1G2, SS18, S100A10, SAE1, KIF4A, SEM1, MAP4K4, GABRB3, KRT7, GNPDA1, CHLSN, COX8A, RPLP0,
KRT18, B4GALT5, MTR, SFXN1, AFTPH, MESD, UQCRC1, GSTP1, YWHAB, KDELR2, CCSER2, HERC4, CMSS1, SLC71A2, IFRD2, TXNRD1, ACD, DHX33, HSPA4, CENPI, PTPRA, GLRX3, EIF4G1, RSRC1, DIP2C,
ZNF43, CD81, UBE2G1, BRI3BP, ECPAS, NAMPT, FPGS, SSR2, PPM1G, LMAN1, HNRNPA2B1, TOP2A, SMARCC1, HSPA4L, GPHN, ANXA1, TPD52, AKR1C3, CEP350, TPR, GSE1, KIF14, NAA15, ARHGAP11B, CEMIP2,
CAMKMT, GAB2, ENO1, NR2C2, HM13, RPN2, PMS1, SUPT16H, LYRM2, ARHGAP18, UBE2M, CTPS1, NRIP1, BAZ1B, CLASP1, NSD2, MGAT5, ACTN4, ASXL2, SIPA1L3, PSMF1, ITGB1, RPS14, GOSR1, HDAC4,
MAP7, SLC38A10, CREBBP, HMMR, GPD2, RUFY2, NUP153, LRRC41, TPI1, NFIA, ELOVL6, DDX46, MYO1B, SLC38A6, ENAH, UBE3C, SEC61A1, FLNB, GPC6, PRPF40A, AFG2A, KPNB1, NEK9, EPRS1, NLN,
BLM, GPAT3, NPRL3, DTNB, RPAIN, NONO, ELF3, WDR43, NOVA1, METTL8, GTF2IRD1, LRP10, HSP90AA1, NEDD8, TGOLN2, BICD1, URB1, PABPC1, LIN28B, NINJ1, PRRC2C, MCM4, BICC1, PCSK6, CENPF,
KDM2B, DDX10, VCL, POLDIP2, AKR1C2, RPRD2, RBM28, TOR1AIP2, BUB3, KIF5B, TPX2, DMWD, ABCG2, ANKRD11, BCAS3, ATP2B4, LSM14A, ZNF592, LNPEP, NF1, PPP2R5E, PTMA, MACF1, PON3, AKR1C1,
GABPB1, UPF1, CLN6, CDKN3, UCK2, RAB10, GAPDH, FBXL20, DOCK10, ALKBH1, EGFR, PIGN, AGO3, RANBP9, CCT3, HSD17B12, ZRANB1, PDE4B, CHD9, INTS4, ZBTB38, AKAP1, RBM6, HSPH1, TAOK1,
ASPH, ATP8B1, CDK19, ZFHX3, ZNF346, CACNA2D1, MARK2, TSKU, ZFP36L1, PSMD14, VPS13C, LGMN, PARD3, SMURF2, SERGEF, ILF3, PLEC, FTL, MED27, MPP3, MKI67, RPL4, SMYD3, PPP1R12A, CCDC57,
TUBB, SLC2A1, CELSR1, DNM1, MEIS2, CENPE, PPA1, SFPQ, MYOF, TBC1D5, MGST3, CAPRIN1, HP1BP3, KTN1, PYGB, UBL4A, SLX4IP, CMIP, DCAF7, NHP2, APTX, TRIM28, DIAPH1, HJURP, CASTOR2,
MUSK, CRADD, UPF2, DPP8, CEP128, RILPL1, C2CD3, TCF12, ANKMY1, HIBCH, PPP2R5C, ACTG1, GOT2, ROCK1, VPS72, PTPRG, OGFOD1, SNX1, HNRNPUL1, DNAJC13, CCDC88A, ELOF1, NUP205, COG4, GPC1,
NUCKS1, SNX13, SLC3A2, RBBP6, MCM6, LAMA5, RABL6, ADAM10, ATRX, BOP1, NUP62, PTPRS, EMC10, LRIF1, RPS3, RSF1, MICU1, FGFR1, GRIPAP1, EIF3I, ECT2, DLG1, AATF, CANX, UBAP2,
HNF1A, XPO1, EIF4B, CUL3, NDRG3, CPA6, PRKRIP1, KRT8, ABL1, TRMT1L, CYRIB, EIF6, HNF4G, FANCI, MICAL3, RPL7L1, FAU, LAPTM4A, SLC1A5, CUEDC1, FXYD5, PRMT3, PAWR, BRCA1, CBX5,
MSRB3, VKORC1L1, KIF3C, PCDH9, RTF2, PSMD5, RPRD1A, TMBIM6, RBFOX2, ATG7, KCMF1, COA1, ALDH3A1, NRCAM, CCNI, IGF1R, MYO9B, PTPRJ, ABCC2, AARS1, SANBR, POLK, FLNA, CIAPIN1, RAD51B,
GINS1, CENPP, CLTA, VEZF1, SAMD4B, IGSF3, ARHGAP42, GTF3C4, FAF1, AHNAK2, EHBP1L1, TCF7L2, MELK, TMPO, NUSAP1, SRPK2, TTC39C, UBTD2, MTHFD1L, VTI1A, VOPP1, BRCA2, SKAP2, RBM10

Down-regulated or lower (500):
PITPNA, HGSNAT, GDNF, NR4A1, JMJD1C, DUSP5, CCDC91, FER, PDLIM5, ARHGEF12, CTSL, ZNF532, PHF21A, TRPM7, VAV3, SH3KBP1, DLG5, VPS53, RBM47, PIGU, USP36, SHLD1, PTGR1, BIRC6, FAM13B,
KPNA4, ERC2, NFAT5, TOGARAM1, ST3GAL5, NT5C2, PDIA4, USP7, UBAP1, EPB41L1, DNAJC7, CEP290, RNF19A, KLF5, CPEB4, SRSF4, BCLAF3, ZNF609, ARFGEF3, CP, ABCC4, ATOSA, PLAA, KIAA0232, KIF13B,
CXADR, STK24, ADAMTS10, PHC3, EPHX1, MUC5AC, GLG1, BMPR1B, BCAR3, ST6GAL2, PALLD, SYAP1, SLC25A37, AKAP13, PTPRM, LAMC1, NTRK3, ERLEC1, DYNC1H1, UNC13B, CDK12, PDE8B, DHRS3, HIPK2, NCOA3,
BABAM2, L2HGDH, SPATS2, MLLT3, SLC25A43, SYT17, WDR72, NUMB, GPATCH8, UBE2E1, GIT1, SOX4, IMMT, KDM7A, CRLF3, STRN, ANP32A, TNS4, TPM4, YARS1, ARID2, SCAPER, NRDE2, SQSTM1, ZNF281,
TMEM245, SLC9A8, PDIA6, MYO9A, DHX37, SMYD4, EIF2S2, RTTN, ARHGAP21, NQO1, FOXN3, GULP1, IBTK, GOLPH3, MED14, PDXDC1, CEP83, FBXO11, TMTC2, RPS17, PUM2, MIS18BP1, CYP24A1, NDEL1, SNRNP200,
TMC7, RAB6A, NRG1, ABCC3, RBFOX3, SPG7, CARHSP1, SCN8A, PLD5, MEIS3, RIOK3, MTUS1, REPS1, FGB, ATE1, DOCK5, NINL, ACBD3, FOXO1, ZSWIM6, ABCC1, IP6K1, STXBP5, RPL23A, DGKH,
PPP4R2, YWHAZ, ZC3H13, ARIH1, MTFR1, FZR1, NCOA2, WSB1, DCAF10, GFPT1, ABL2, CYSTM1, URI1, DIP2B, MAP3K11, RNASE1, INPP4B, ALMS1, SLC45A4, CLDN2, YAP1, AGR2, MGLL, SENP6, TM4SF20,
LPGAT1, RPS19, SFTPA2, TTC28, PSMC5, SLC25A2, FOSL1, GFM1, TENT2, ANXA2, MDM2, THSD7A, ATP9A, PHKB, SPPL2A, SLMAP, PRKCA, EIF3B, PEX14, ARID4B, EIF3A, SLFN5, NTN4, PLCB1, SAMD8,
RPL19, SHTN1, IGF2BP3, PANK2, NECTIN2, SERINC5, BAZ2B, C5, CATSPERB, MKLN1, ITGB5, TMEM87A, MTMR3, PDIA3, GON4L, CLU, NFIB, CNNM1, JUP, LSM12, CFLAR, KATNIP, LAMP2, KMT5B, MYO5A,
YEATS2, RASSF9, ZBTB20, TMEM161B, THSD4, METTL16, RB1CC1, SLC38A1, PDE8A, EXT1, FGG, CA12, FCGBP, MAP2K5, IRF3, GPRC5A, IQCJ-SCHIP1, CNNM2, PHLPP1, TMEM156, PKN2, BCL2L1, PLCB4, ERBIN, CYB5B,
SH2D4A, SLC23A1, PATJ, XPNPEP3, LMNA, SEMA3A, PPIB, ARL3, PDE10A, ATF7IP2, SEC24A, KIFC3, CDR2, SOS1, HEBP2, ATG10, CYP20A1, DDHD2, ZKSCAN1, CDC42BPB, MLPH, FHL2, ERBB3, ZNF146, BIN3,
IGBP1, ANXA11, SSR1, FNBP4, INAVA, TNPO2, NCOA1, PTPN12, FAM222B, TP63, GALNT15, UTP6, RBBP4, KANK1, TMC5, UBC, FBXW4, CSTPP1, CCT4, ANKIB1, GRAMD1A, XIAP, P4HB, ZC3H14, HECTD4,
DYRK1A, PARP4, TLN2, GATAD2B, VASP, ATP2B1, IGFBP4, BTBD1, MBD5, CNTN1, IWS1, DEPDC5, SEC24D, TAPBP, ANKS1A, ASH1L, CAMK2D, PLEKHA5, MVP, TTC19, AVL9, PLD3, INSR, CLIP2, EZR,
SEPTIN6, CD44, ARF4, RARRES1, KIAA0319L, CYFIP1, MLLT6, GLIS3, EXOC6B, LRP6, MSH3, TM4SF4, PAQR5, CHD7, EML4, ACOT7, DYNC2I1, ARL15, PTGS2, LIPH, ITGA3, KLF6, SREK1, HIP1, RFX2,
ARFGEF1, NDUFAF6, OGT, SMC5, TMSB10, RAB1A, ITFG2, ATAD2B, SLC2A3, CNTNAP3B, TACC1, CKAP4, PON2, DDX55, EPB41, SCD, HIF1A, APP, ABLIM1, METTL9, PLA2G4A, TFPI, UNC13A, SLC22A23, VCP,
KIDINS220, ETV6, TDRD3, FN1, AAGAB, SP3, PTPRF, MUC5B, LRBA, RHPN2, STAU1, SETD5, AGK, CNOT10, ANKRD26, LTBR, IRS2, SETD2, CD55, NSMCE4A, EFNA5, CACNA1D, RICTOR, SMAD3, SMAD2,
PARD3B, IST1, LLGL2, EIF4G3, CUX1, ZNF518A, RPL13A, CTBP2, PLEKHH2, VEZT, USP15, MAP4K3, WIPF1, VMP1, PDE4D, ASH2L, LIMCH1, STAT3, ANTXR1, UBE2N, PHACTR2, RPL37, RAPH1, GARRE1, TBC1D8,
SERPINB1, FNDC3B, GIT2, ABCA3, WIPI1, TSPAN4, PRAG1, SMAD6, ABCB7, FAM107B, NBEAL1, RFX7, KAT6B, RBBP8, SEL1L3, ZZZ3, MCU, ZFYVE9, PCYOX1, IL13RA1, CFDP1, ZMYM2, PSD3, PPIA, CDC42BPA,
PXDN, SMOX, GSR, SLC12A2, RAPGEF2, PROC, MMAB, DMAC2L, SHANK2, ZNF33A, GMDS, TESC, FCHSD2, AK3, PDE7A, SH3RF1, PRKACB, LRP5, KMT2C, ARHGAP26, SETBP1, SYT1, PIK3C2A, FGA, PDLIM1,
NSMCE2, PPP4R3A, LITAF, MECP2, PMEPA1, TACC2, LTBP1, FNDC3A, MRPS34, ARHGAP5, DYNLL1, SH3D19, GPCPD1, GNAQ, MED15, GOLM1, AKT3, SPAG9, ARMCX5-GPRASP2, TJP1, ARHGEF28, PRPF8, PAPPA, GSAP, COP1
